Organism: Homo sapiens
Source: Enrichr library LINCS L1000 Chem Pert
Set type: genes differentially expressed after treatment with a drug or compound
Resource: https://clue.io/

Up-regulated or higher (75):
- PCLAF (PCNA clamp associated factor)
- ARL6IP1 (ARL6 interacting reticulophagy regulator 1)
- DICER1 (dicer 1, ribonuclease III)
- CCL25 (C-C motif chemokine ligand 25)
- PTK2B (protein tyrosine kinase 2 beta)
- EDA (ectodysplasin A)
- IGHM (immunoglobulin heavy constant mu)
- SLC25A4 (solute carrier family 25 member 4)
- CDK10 (cyclin dependent kinase 10)
- AMZ2 (archaelysin family metallopeptidase 2)
- HIF1A (hypoxia inducible factor 1 subunit alpha)
- FLJ42627 (uncharacterized LOC645644)
- HSPA1L (heat shock protein family A (Hsp70) member 1 like)
- CRY2 (cryptochrome circadian regulator 2)
- CNOT1 (CCR4-NOT transcription complex subunit 1)
- RITA1 (RBPJ interacting and tubulin associated 1)
- AASS (aminoadipate-semialdehyde synthase)
- ELAVL1 (ELAV like RNA binding protein 1)
- ERLIN1 (ER lipid raft associated 1)
- DUSP5 (dual specificity phosphatase 5)
- DVL1 (dishevelled segment polarity protein 1)
- PPCDC (phosphopantothenoylcysteine decarboxylase)
- LMX1B (LIM homeobox transcription factor 1 beta)
- NR0B2 (nuclear receptor subfamily 0 group B member 2)
- ITPR1 (inositol 1,4,5-trisphosphate receptor type 1)
- NREP (neuronal regeneration related protein)
- JPT2 (Jupiter microtubule associated homolog 2)
- PLCE1 (phospholipase C epsilon 1)
- CEP76 (centrosomal protein 76)
- PAX4 (paired box 4)
- BSPRY (B-box and SPRY domain containing)
- TLCD3A (TLC domain containing 3A)
- CAPRIN1 (cell cycle associated protein 1)
- ADCY2 (adenylate cyclase 2)
- DGCR11 (DiGeorge syndrome critical region gene 11)
- FBXL12 (F-box and leucine rich repeat protein 12)
- DTL (denticleless E3 ubiquitin protein ligase adapter)
- TCP11L1 (t-complex 11 like 1)
- EPHX2 (epoxide hydrolase 2)
- HADHA (hydroxyacyl-CoA dehydrogenase trifunctional multienzyme complex subunit alpha)
- CAST (calpastatin)
- NR0B1 (nuclear receptor subfamily 0 group B member 1)
- CRBN (cereblon)
- CEP97 (centrosomal protein 97)
- PKP3 (plakophilin 3)
- CPD (carboxypeptidase D)
- HSPH1 (heat shock protein family H (Hsp110) member 1)
- MMP1 (matrix metallopeptidase 1)
- ADH5 (alcohol dehydrogenase 5 (class III), chi polypeptide)
- UBE3B (ubiquitin protein ligase E3B)
- HSP90B1 (heat shock protein 90 beta family member 1)
- CDHR1 (cadherin related family member 1)
- MPC2 (mitochondrial pyruvate carrier 2)
- IER3 (immediate early response 3)
- TANK (TRAF family member associated NFKB activator)
- PDE6G (phosphodiesterase 6G)
- FOXC2 (forkhead box C2)
- AK2 (adenylate kinase 2)
- RHOV (ras homolog family member V)
- IMPG1 (interphotoreceptor matrix proteoglycan 1)
- MELK (maternal embryonic leucine zipper kinase)
- GTF2H3 (general transcription factor IIH subunit 3)
- SQOR (sulfide quinone oxidoreductase)
- HUS1 (HUS1 checkpoint clamp component)
- HOMER2 (homer scaffold protein 2)
- ZNF586 (zinc finger protein 586)
- TRIM13 (tripartite motif containing 13)
- HNF4G (hepatocyte nuclear factor 4 gamma)
- TMEM258 (transmembrane protein 258)
- ALDOB (aldolase, fructose-bisphosphate B)
- NPRL3 (NPR3 like, GATOR1 complex subunit)
- MAGI1 (membrane associated guanylate kinase, WW and PDZ domain containing 1)
- BTF3P11 (basic transcription factor 3 pseudogene 11)
- MAPKBP1 (mitogen-activated protein kinase binding protein 1)
- UTP14A (UTP14A small subunit processome component)

Down-regulated or lower (55):
ACAT1 ADAMTS7 AKR1C1 ALDOB ARHGAP33 ARPC2 ASMT ATP5PD ATP6V0A2 ATXN7L1 AUP1 AURKA BBIP1 BLNK BLOC1S1 CA4 CACNA1I CACNB1 CALU CCL5 CDC42BPA CHN2 CLEC7A CLN3 CPNE6
CRB1 CTSE CYP11A1 CYTH1 DAXX DENR DLK2 EHD1 EHMT1 EIF5A FAM13A FAM234B FERMT2 FGA FKBP14 GCAT GRIA3 HBB HDAC6 HESX1 IL16 MDN1 NPM1 OR7C1 RADX
SMNDC1 STAT5B TMEM230 USP22 ZNHIT2

Gene list: CPC010 HCC515 6H-BRD-A37735495-10.0
